Organism: Homo sapiens
Source: Enrichr library LINCS L1000 Chem Pert
Set type: genes differentially expressed after treatment with a drug or compound
Resource: https://clue.io/

Up-regulated or higher (110):
- AAMDC (adipogenesis associated Mth938 domain containing)
- ADIRF (adipogenesis regulatory factor)
- ANGPTL2 (angiopoietin like 2)
- ANKRD36B (ankyrin repeat domain 36B)
- APOD (apolipoprotein D)
- ATG14 (autophagy related 14)
- AZGP1 (alpha-2-glycoprotein 1, zinc-binding)
- BCAM (basal cell adhesion molecule (Lutheran blood group))
- BTG1 (BTG anti-proliferation factor 1)
- CALCOCO1 (calcium binding and coiled-coil domain 1)
- CAMLG (calcium modulating ligand)
- CAST (calpastatin)
- CBLB (Cbl proto-oncogene B)
- CCDC28A (coiled-coil domain containing 28A)
- CCN2 (cellular communication network factor 2)
- CCNG2 (cyclin G2)
- CD55 (CD55 molecule (Cromer blood group))
- CD59 (CD59 molecule (CD59 blood group))
- CDKN1B (cyclin dependent kinase inhibitor 1B)
- CFB (complement factor B)
- CFLAR (CASP8 and FADD like apoptosis regulator)
- CLU (clusterin)
- COL5A2 (collagen type V alpha 2 chain)
- COQ8A (coenzyme Q8A)
- CREBL2 (cAMP responsive element binding protein like 2)
- CTSF (cathepsin F)
- DEPP1 (DEPP autophagy regulator 1)
- ERBB3 (erb-b2 receptor tyrosine kinase 3)
- ERBB4 (erb-b2 receptor tyrosine kinase 4)
- F13A1 (coagulation factor XIII A chain)
- FOXO4 (forkhead box O4)
- GAS6 (growth arrest specific 6)
- GBP2 (guanylate binding protein 2)
- GCC2 (GRIP and coiled-coil domain containing 2)
- GLUL (glutamate-ammonia ligase)
- GPM6B (glycoprotein M6B)
- GRN (granulin precursor)
- H1-0 (H1.0 linker histone)
- H2AC6 (H2A clustered histone 6)
- HBP1 (HMG-box transcription factor 1)
- HCLS1 (hematopoietic cell-specific Lyn substrate 1)
- HECA (HECA ribonucleoprotein granule regulator)
- HMOX1 (heme oxygenase 1)
- HSD17B11 (hydroxysteroid 17-beta dehydrogenase 11)
- IDUA (alpha-L-iduronidase)
- IGF1R (insulin like growth factor 1 receptor)
- INSR (insulin receptor)
- IRS2 (insulin receptor substrate 2)
- JADE2 (jade family PHD finger 2)
- KDM3A (lysine demethylase 3A)
- KLHDC2 (kelch domain containing 2)
- KLHL24 (kelch like family member 24)
- LGALS8 (galectin 8)
- LMBRD1 (LMBR1 domain containing 1)
- LRRC15 (leucine rich repeat containing 15)
- MAFB (MAF bZIP transcription factor B)
- MAP1LC3B (microtubule associated protein 1 light chain 3 beta)
- MERTK (MER proto-oncogene, tyrosine kinase)
- MME (membrane metalloendopeptidase)
- MT1E (metallothionein 1E)
- MT1F (metallothionein 1F)
- MT1G (metallothionein 1G)
- MT1H (metallothionein 1H)
- MT1HL1 (metallothionein 1H like 1)
- MT1X (metallothionein 1X)
- MXI1 (MAX interactor 1, dimerization protein)
- MXRA5 (matrix remodeling associated 5)
- NBR1 (NBR1 autophagy cargo receptor)
- NDRG1 (N-myc downstream regulated 1)
- NOS3 (nitric oxide synthase 3)
- NPIPB3 (nuclear pore complex interacting protein family member B3)
- OXTR (oxytocin receptor)
- PBXIP1 (PBX homeobox interacting protein 1)
- PDCD4 (programmed cell death 4)
- PERP (p53 apoptosis effector related to PMP22)
- PGGHG (protein-glucosylgalactosylhydroxylysine glucosidase)
- PIK3IP1 (phosphoinositide-3-kinase interacting protein 1)
- PLCB1 (phospholipase C beta 1)
- PLVAP (plasmalemma vesicle associated protein)
- PNRC1 (proline rich nuclear receptor coactivator 1)
- PPBP (pro-platelet basic protein)
- PYCARD (PYD and CARD domain containing)
- RALGDS (ral guanine nucleotide dissociation stimulator)
- RB1CC1 (RB1 inducible coiled-coil 1)
- RPS4Y1 (ribosomal protein S4 Y-linked 1)
- RTN2 (reticulon 2)
- SATB1 (SATB homeobox 1)
- SELENOP (selenoprotein P)
- SLC39A6 (solute carrier family 39 member 6)
- SOD2 (superoxide dismutase 2)
- SOS2 (SOS Ras/Rho guanine nucleotide exchange factor 2)
- SOX4 (SRY-box transcription factor 4)
- SPON2 (spondin 2)
- STAB1 (stabilin 1)
- STAT6 (signal transducer and activator of transcription 6)
- STC1 (stanniocalcin 1)
- SYBU (syntabulin)
- SYF2 (SYF2 pre-mRNA splicing factor)
- THY1 (Thy-1 cell surface antigen)
- TM7SF2 (transmembrane 7 superfamily member 2)
- TMT1A (thiol methyltransferase 1A)
- TPP1 (tripeptidyl peptidase 1)
- TSC22D3 (TSC22 domain family member 3)
- TXNIP (thioredoxin interacting protein)
- UBE2B (ubiquitin conjugating enzyme E2 B)
- WDTC1 (WD and tetratricopeptide repeats 1)
- WIPI2 (WD repeat domain, phosphoinositide interacting 2)
- WWP1 (WW domain containing E3 ubiquitin protein ligase 1)
- YPEL5 (yippee like 5)
- ZNF91 (zinc finger protein 91)

Down-regulated or lower (97):
- HSPA8 (heat shock protein family A (Hsp70) member 8)
- TK1 (thymidine kinase 1)
- G6PD (glucose-6-phosphate dehydrogenase)
- PAICS (phosphoribosylaminoimidazole carboxylase and phosphoribosylaminoimidazolesuccinocarboxamide synthase)
- IGKV1-5 (immunoglobulin kappa variable 1-5)
- IGL (immunoglobulin lambda locus)
- CDC6 (cell division cycle 6)
- CYB561 (cytochrome b561)
- STRA13
- CDK4 (cyclin dependent kinase 4)
- FASN (fatty acid synthase)
- LIMCH1 (LIM and calponin homology domains 1)
- AKR1B10 (aldo-keto reductase family 1 member B10)
- MCM6 (minichromosome maintenance complex component 6)
- MCAM (melanoma cell adhesion molecule)
- KPNB1 (karyopherin subunit beta 1)
- PFKP (phosphofructokinase, platelet)
- RANBP1 (RAN binding protein 1)
- BNIP3 (BCL2 interacting protein 3)
- ATP1B1 (ATPase Na+/K+ transporting subunit beta 1)
- NME1 (NME/NM23 nucleoside diphosphate kinase 1)
- WSB2 (WD repeat and SOCS box containing 2)
- MCM5 (minichromosome maintenance complex component 5)
- ACTB (actin beta)
- MCM10 (minichromosome maintenance 10 replication initiation factor)
- ZWINT (ZW10 interacting kinetochore protein)
- SLPI (secretory leukocyte peptidase inhibitor)
- FOSL1 (FOS like 1, AP-1 transcription factor subunit)
- SUV39H1 (SUV39H1 histone lysine methyltransferase)
- IGHD (immunoglobulin heavy constant delta)
- PGM1 (phosphoglucomutase 1)
- TIPIN (TIMELESS interacting protein)
- PMP22 (peripheral myelin protein 22)
- NUP155 (nucleoporin 155)
- TLCD3A (TLC domain containing 3A)
- MICAL2 (microtubule associated monooxygenase, calponin and LIM domain containing 2)
- CCT5 (chaperonin containing TCP1 subunit 5)
- GSTM3 (glutathione S-transferase mu 3)
- PLOD2 (procollagen-lysine,2-oxoglutarate 5-dioxygenase 2)
- RFC4 (replication factor C subunit 4)
- TCL1A (TCL1 family AKT coactivator A)
- SEPTIN11 (septin 11)
- CSRP1 (cysteine and glycine rich protein 1)
- TPM1 (tropomyosin 1)
- PNP (purine nucleoside phosphorylase)
- EGR2 (early growth response 2)
- DTL (denticleless E3 ubiquitin protein ligase adapter)
- PDXK (pyridoxal kinase)
- AK4 (adenylate kinase 4)
- KRT19 (keratin 19)
- CTPS1 (CTP synthase 1)
- ENO1 (enolase 1)
- SFTPB (surfactant protein B)
- MCM2 (minichromosome maintenance complex component 2)
- PSMG1 (proteasome assembly chaperone 1)
- WNT5A (Wnt family member 5A)
- NRIP1 (nuclear receptor interacting protein 1)
- CENPU (centromere protein U)
- PPARG (peroxisome proliferator activated receptor gamma)
- NPR3 (natriuretic peptide receptor 3)
- GAL (galanin and GMAP prepropeptide)
- TMEM47 (transmembrane protein 47)
- MCM4 (minichromosome maintenance complex component 4)
- SERPINE2 (serpin family E member 2)
- LOC100505650
- SFN (stratifin)
- MCM3 (minichromosome maintenance complex component 3)
- TFRC (transferrin receptor)
- EBP (EBP cholestenol delta-isomerase)
- COTL1 (coactosin like F-actin binding protein 1)
- TUBB (tubulin beta class I)
- PUF60 (poly(U) binding splicing factor 60)
- ASF1B (anti-silencing function 1B histone chaperone)
- CSE1L (chromosome segregation 1 like)
- TUBB4B (tubulin beta 4B class IVb)
- S100A2 (S100 calcium binding protein A2)
- TUBB6 (tubulin beta 6 class V)
- PRDX1 (peroxiredoxin 1)
- GINS2 (GINS complex subunit 2)
- TRIP13 (thyroid hormone receptor interactor 13)
- BOP1 (BOP1 ribosomal biogenesis factor)
- TYMS (thymidylate synthetase)
- MRPL12 (mitochondrial ribosomal protein L12)
- S100A6 (S100 calcium binding protein A6)
- IGHM (immunoglobulin heavy constant mu)
- CDC45 (cell division cycle 45)
- MELK (maternal embryonic leucine zipper kinase)
- SKP2 (S-phase kinase associated protein 2)
- SLC4A4 (solute carrier family 4 member 4)
- CTSZ (cathepsin Z)
- LAPTM4B (lysosomal protein transmembrane 4 beta)
- PYCR1 (pyrroline-5-carboxylate reductase 1)
- CYP1B1 (cytochrome P450 family 1 subfamily B member 1)
- PRMT1 (protein arginine methyltransferase 1)
- MYBL2 (MYB proto-oncogene like 2)
- CDC25A (cell division cycle 25A)
- FEN1 (flap structure-specific endonuclease 1)

Gene set: LJP006 BT20 24H-PI-103-3.33
